Gallic acid (hydrate)_NCI-H1792
Homo sapiens, Harmonizome dataset Tahoe Therapeutics Tahoe 100M Perturbation Atlas

Gallic acid (hydrate) perturbation in NCI-H1792 cell line (Tahoe Therapeutics)

Set type: drug perturbation
Association: gene-drug perturbation associations by differential expression of gene following drug perturbation
Measurement: gene expression by RNA-seq

Increased expression (100):
- NAMPT (nicotinamide phosphoribosyltransferase)
- PDE4D (phosphodiesterase 4D)
- GPRC5A (G protein-coupled receptor class C group 5 member A)
- HMGA2 (high mobility group AT-hook 2)
- GRB10 (growth factor receptor bound protein 10)
- PRELID2 (PRELI domain containing 2)
- IMMP2L (inner mitochondrial membrane peptidase subunit 2)
- GBE1 (1,4-alpha-glucan branching enzyme 1)
- IFI44L (interferon induced protein 44 like)
- RAD51B (RAD51 paralog B)
- STAT1 (signal transducer and activator of transcription 1)
- EFNA5 (ephrin A5)
- PITPNC1 (phosphatidylinositol transfer protein cytoplasmic 1)
- PARD3 (par-3 family cell polarity regulator)
- SIK3 (SIK family kinase 3)
- GPC6 (glypican 6)
- MAP4K4 (mitogen-activated protein kinase kinase kinase kinase 4)
- PSD3 (pleckstrin and Sec7 domain containing 3)
- MAGI2 (membrane associated guanylate kinase, WW and PDZ domain containing 2)
- TFPI (tissue factor pathway inhibitor)
- SMAD3 (SMAD family member 3)
- FNDC3B (fibronectin type III domain containing 3B)
- DCBLD2 (discoidin, CUB and LCCL domain containing 2)
- HAS2 (hyaluronan synthase 2)
- HIVEP3 (HIVEP zinc finger 3)
- EXOC6B (exocyst complex component 6B)
- ABTB2 (ankyrin repeat and BTB domain containing 2)
- GALNT18 (polypeptide N-acetylgalactosaminyltransferase 18)
- RB1CC1 (RB1 inducible coiled-coil 1)
- RARB (retinoic acid receptor beta)
- UMAD1 (UBAP1-MVB12-associated (UMA) domain containing 1)
- LRMDA (leucine rich melanocyte differentiation associated)
- SLC4A7 (solute carrier family 4 member 7)
- HNRNPA2B1 (heterogeneous nuclear ribonucleoprotein A2/B1)
- STK38L (serine/threonine kinase 38 like)
- LHFPL2 (LHFPL tetraspan subfamily member 2)
- OSBPL3 (oxysterol binding protein like 3)
- APBB2 (amyloid beta precursor protein binding family B member 2)
- FUT8 (fucosyltransferase 8)
- PARP14 (poly(ADP-ribose) polymerase family member 14)
- ARHGAP5 (Rho GTPase activating protein 5)
- DDX5 (DEAD-box helicase 5)
- UBE2E2 (ubiquitin conjugating enzyme E2 E2)
- ELL2 (elongation factor for RNA polymerase II 2)
- HSP90AB1 (heat shock protein 90 alpha family class B member 1)
- PARP8 (poly(ADP-ribose) polymerase family member 8)
- PMEPA1 (prostate transmembrane protein, androgen induced 1)
- DAB2 (DAB adaptor protein 2)
- SIPA1L1 (signal induced proliferation associated 1 like 1)
- ANGPTL4 (angiopoietin like 4)
- RAPGEF2 (Rap guanine nucleotide exchange factor 2)
- MSI2 (musashi RNA binding protein 2)
- TOP1 (DNA topoisomerase I)
- SRGAP1 (SLIT-ROBO Rho GTPase activating protein 1)
- NEK7 (NIMA related kinase 7)
- ASPH (aspartate beta-hydroxylase)
- CDK6 (cyclin dependent kinase 6)
- PRKCE (protein kinase C epsilon)
- ZEB1 (zinc finger E-box binding homeobox 1)
- SYT1 (synaptotagmin 1)
- MT2A (metallothionein 2A)
- NAP1L1 (nucleosome assembly protein 1 like 1)
- GPAT3 (glycerol-3-phosphate acyltransferase 3)
- FAM13A (family with sequence similarity 13 member A)
- FBXO32 (F-box protein 32)
- FBXL17 (F-box and leucine rich repeat protein 17)
- HSP90AA1 (heat shock protein 90 alpha family class A member 1)
- EREG (epiregulin)
- PDGFC (platelet derived growth factor C)
- TXNRD1 (thioredoxin reductase 1)
- MEIS2 (Meis homeobox 2)
- KCTD16 (potassium channel tetramerization domain containing 16)
- APP (amyloid beta precursor protein)
- TAS2R14 (taste 2 receptor member 14)
- ANXA1 (annexin A1)
- BMP2 (bone morphogenetic protein 2)
- JARID2 (jumonji and AT-rich interaction domain containing 2)
- APLP2 (amyloid beta precursor like protein 2)
- SS18 (SS18 subunit of BAF chromatin remodeling complex)
- GLS2 (glutaminase 2)
- RUNX1 (RUNX family transcription factor 1)
- FAM107B (family with sequence similarity 107 member B)
- GALNT1 (polypeptide N-acetylgalactosaminyltransferase 1)
- SKAP2 (src kinase associated phosphoprotein 2)
- PLSCR1 (phospholipid scramblase 1)
- SPRED2 (sprouty related EVH1 domain containing 2)
- AKAP12 (A-kinase anchoring protein 12)
- USP3 (ubiquitin specific peptidase 3)
- DDX60 (DExD/H-box helicase 60)
- SOX4 (SRY-box transcription factor 4)
- TRIO (trio Rho guanine nucleotide exchange factor)
- PTPRM (protein tyrosine phosphatase receptor type M)
- SUMF1 (sulfatase modifying factor 1)
- CDK14 (cyclin dependent kinase 14)
- BASP1 (brain abundant membrane attached signal protein 1)
- TEAD1 (TEA domain transcription factor 1)
- VEGFC (vascular endothelial growth factor C)
- MAML2 (mastermind like transcriptional coactivator 2)
- PPFIBP1 (PPFIB scaffold protein 1)
- TRA2A (transformer 2 alpha homolog)

Decreased expression (100):
GAPDH, VIM, IGFBP3, HSP90B1, P4HB, LOX, FN1, FTH1, GOLGA4, CD44, FTL, EIF1, RPL35A, OSMR, RPL31, MYC, RPS6, RPS23, STC1, PTMA, RPS13, PABPC1, RPS29, LMAN1, SEC31A,
SCD, RPS25, RAB1A, RPLP1, S100A10, GFPT1, HERC4, HM13, TMEM165, NDRG1, LRRFIP1, GLCCI1, ANKRD28, ENO2, MARCKS, RPL28, SEPTIN9, CDCP1, RPS11, RPS8, VDAC1, UBC, MAP1LC3B, RBPJ, GNB1,
SETD5, TTC3, HIP1, RSU1, OPTN, ITGB3, CLIC4, MINDY2, BTG1, BPTF, S100A6, COPB1, RPL7A, PKM, RPL19, CALU, CYP1B1, PDIA3, CA12, MON2, EGFR, RPS27, PYGL, HDLBP, CDK2AP2,
TMSB10, ATF7, RPL37A, P4HA1, RPL11, PHLDA1, RPL32, ITCH, PPIB, RPS16, ENO1, RPL5, CXCL8, ERO1A, LOC102724023, SEPTIN2, WASF2, CANX, ARL4C, EGR1, RPL37, PCNX4, AHI1, RPS5, EEF2
